Set: Pyruvate M2 Pkm2 Pathogenicity GSE139378 2
Species: Mus musculus
Database: Enrichr library RNAseq Automatic GEO Signatures Mouse
Study: GSE139378
Set type: genes differentially expressed between conditions of a GEO RNA-seq study

Up-regulated or higher (250):
4930523C07Rik, 9930111J21Rik1, Abca1, Abcg1, Abi1, Ablim1, Adar, Add3, Adh1, AI467606, Amigo2, Ap1b1, Apol7e, Ar, Arap2, Arel1, Arhgap1, Asap1, Atp6v1d, B4galnt1, Bambi-ps1, BC094916, Bcl2l11, Bcl6, Btg2,
Calcoco1, Ccl22, Cd247, Cd27, Cd28, Cd37, Cd53, Cd7, Cd96, Cdc42se1, Cirbp, Cpa3, Cr1l, Csf1, Ctsa, Cxcr3, Cyria, D2hgdh, Dennd1c, Dgka, Dock2, Dpp4, Dtx3l, Ehd3, Endod1,
Epb41, Evl, Fam32a, Fam3c, Fam78a, Fli1, Flna, Fmo1, Frmd8, Gba1, Gbp10, Gbp4, Gbp6, Gbp7, Gbp9, Gimap1, Gimap4, Gimap8, Glmp, Glrx, Gm15280, Gmfg, Gpat3, Gpnmb, Gpr174,
Gramd2b, Gtf2i, Gvin1, Gvin2, Gvin3, Gvin4, Hcst, Hid1, Icam2, Ifi203, Ifi206, Ifi208, Ifi209, Ifi213, Ifi47, Ifit1bl1, Ifnar1, Ifngr1, Ighm, Iigp1, Il16, Il17ra, Il2rg, Il6st, Il7r,
Irf1, Irf9, Irgm1, Itgb3, Jak1, Jakmip1, Jun, Kctd12, Klf3, Klhl6, Lax1, Limd2, Ly6e, Maf1, Man2b1, Map1lc3b, Mbtps1, Med16, Mfap1b, Mndal, Mppe1, Ms4a4b, Ms4a6b, Mt1, Mt2,
Mxd1, Mylip, Nmi, Ndrg3, Neurl3, Nherf1, Nlrc5, Nod1, Nptn, Nrbp1, Osbpl9, Parp14, Pbxip1, Pde2a, Pecam1, Pknox1, Pld3, Pon2, Prkcq, Prkd2, Psmb10, Ptprcap, Pts, Rab19, Rab29,
Rasa3, Rassf2, Rcbtb2, Rgs10, Ripor2, Zfp36, RP24-560O24.2, S1pr1, S1pr4, Samhd1, Sdcbp, Selenop, Sell, Sla, Serinc3, Serpinb6a, Serpinb9b, Sesn1, Sesn3, Sgip1, Sgms1, Shisa5, Slamf6, Slc25a24, Slc25a45,
Slc28a2, Slc28a2b, Slfn1, Slfn2, Slfn8, Smim3, Sntb1, Snx17, Snx19, Sp100, Spata13, Spn, Ssbp3, St6galnac3, St8sia1, Stat1, Stk17b, Sumf1, Synpo, Sytl2, Tap2, Tapbp, Tbc1d9b, Tbxa2r, Tcf7,
Tcn2, Tcp11l2, Tent5c, Tgfbr2, Tgtp1, Tgtp2, Thy1, Tlr12, Tmbim6, Tmc8, Tmco4, Tmem127, Tmem140, Tmem260, Tnc, Tnfaip8l2, Tnfrsf23, Tor1aip1, Tpst2, Traf1, Traf3ip3, Trbv12-2, Trbv13-1, Trbv13-2, Trbv16,
Trim12a, Trim12c, Trim25, Trim26, Trim34a, Trp53inp1, Ttpal, Tubb2a, Txnip, Uba7, Ubald1, Ube4a, Ugcg, Usf1, Ust, Vcpip1, Vwa5a, Was, Wbp1l, Wdr45, Wls, Xylt2, Zbp1, Zscan10, Zyx

Down-regulated or lower (250):
Abce1, Abcg4, Acvr1c, Acy1, Adamtsl5, Afg3l2, Agpat3, Ahcyl2, Akr1c18, Alad, Aldh18a1, Angptl6, Aplp1, Arfgef3, Arhgef25, Arhgef39, Armcx1, Atad3a, Atl2, Batf3, Bcat1, Bcl2, Bmyc, Bzw2, C1qtnf12,
Cad, Camkv, Capn5, Ccnd3, Cd200, Cdc25a, Cdca7, Cdk2ap1, Cdk6, Cep43, Cfap298, Chchd10, Chchd4, Clk3, Clybl, Coro2a, Ctps1, Cit, Dkc1, Dpf1, Eci1, Eea1, Efna5, Egln1, Egln3,
Eif2b3, Eif4e3, Eif4ebp1, Eno2, Epor, Eprs1, Ergic1, Ero1a, Espn, Exosc2, Exosc8, Ezh2, Fam114a2, Fam185a, Fibcd1, Fnip1, Ftl1-ps1, Gadd45g, Garin1a, Gart, Gas2l3, Gm21092, Gnl3, Gorasp1, Gphn,
Gpld1, Gprin3, Gtf2e2, Gtf2ird1, Gtpbp4, Guca1a, Hells, Hemk1, Hk2, Hmx2, Hook2, Hspa9, Iars1, Ifitm2, Ifrd2, Igfbp4, Igsf8, Il24, Ing2, Itpka, Jmjd6, Kifc5b, Klf16, Klf9, Kmt5a,
Lman1, Lonp1, Lrp8, Lta, Lyar, Macrod1, Mboat2, Mcrip2, Mettl1, Mfhas1, Mgme1, Mphosph8, Mthfd1, Myef2, Mzt1, Naa16, Naf1, Ncoa7, Ncs1, Nedd4, Nek1, Nek6, Nfil3, Nfyb, Nicn1,
Nlgn2, Nmt2, Nop16, Nop2, Nop56, Nop58, Nos2, Npm3, Nr4a2, Nsun2, Ntmt1, Ntrk3, Nudt3, Nup188, Nupr1, Nus1, Odf2, Osgepl1, P4ha2, Pals2, Pcsk4, Per3, Pgp, Phf10, Pi4k2b,
Pik3c2b, Pim3, Pla2g12a, Plxnb2, Pold2, Polr3g, Ppan, Ppie, Pprc1, Prmt1, Prmt3, Prps1, Prrc1, Psmg2, Ptprf, Lars1, Ptprs, Pus7, Pycr1, Rab34, Rabl6, Rad50, Rapgef5, Rb1, Rbm17, Rbpj,
Rcn3, Rcor2, Rgcc, Rhov, Rnf11, Rnf126, Rpl12, Rragd, Rrp1b, Rrp9, Rtkn, Ruvbl2, Sap30, Scarb1, Sdad1, Sema3b, Sema4c, Shmt1, Sinhcaf, Slamf7, Slc19a1, Slc25a1, Slc26a10, Slc2a3, Slc35g1,
Slc37a4, Slc39a10, Slc3a2, Smyd3, Smyd5, Snrnp48, Snrpa1, Acat2, Socs2, Sort1, Spidr, Srm, St3gal2, St6galnac6, Stat5a, Stc2, Stk38l, Stk39, Suz12, Syce2, Tbc1d31, Tfap4, Tgm1, Tgm2, Tle1,
Tmem109, Tmem121, Tpm2, Trat1, Tube1, Twsg1, Txndc5, Uaca, Ube2t, Uchl3, Ung, Usp10, Usp22, Vat1, Vcpkmt, Wdr43, Wdr75, Whrn, Xpot, Xxylt1, Yars1, Ybx3, Zbtb32, Zfp72
